# CPC013 HEPG2 6H-np-009169-10.0

Organism: Homo sapiens
Source: Enrichr library LINCS L1000 Chem Pert
Set type: genes differentially expressed after treatment with a drug or compound
Resource: https://clue.io/

Up-regulated or higher (145):
RHOV, HEG1, PRKAG2, ZNF93, ZNRF4, ZSCAN16, P4HTM, NABP1, HOXA1, REEP5, CCDC59, ANKRD10, CHD8, CNPPD1, HNRNPAB, HFE, BRWD1, AOX1, DNASE1L1, BNC2, CHMP1B, SOX11, FAM120A, AASS, GPR107,
HNF4G, MAPKAPK5-AS1, KCNK1, SH3BP5, C11orf71, HSPH1, BAP1, CD86, SZRD1, C5, CA7, ALDH3A1, DICER1, ZNF84, AZGP1P1, ATP2B3, ZPBP, ATP2B2, APOF, UTP14A, CGREF1, HLTF, HDC, PAPPA2, PRCP,
VWA7, ASXL2, IGHM, CTF1, NREP, DERA, BCLAF1, CARMIL1, MELK, RADX, ARL4C, ATP11B, ZP2, KATNB1, GAS2, BGN, GNAS, APOE, AKR1B1, HNRNPH2, CYLD, CYP3A7, ZSCAN12, CDC40, COL1A1,
HLF, ZYX, AMZ2, PTMA, ANGPTL2, ELAC2, AQP1, GPR22, MPIG6B, CSN1S1, JPT2, ESR1, ERG, EIF4B, AHSA1, ERAP1, ETHE1, HEBP1, FAM149B1, LAP3, YJU2, CCHCR1, POLR1HASP, BFSP2, XPNPEP2,
AAK1, UTP25, DDX10, SQOR, BIN2, NAXD, DNAI2, STX1A, NUSAP1, ZRSR2, PHGDH, FGF5, CBL, TLCD3A, AHSG, C2orf42, CDKN2A, VAPB, GRTP1, CNPY2, DNTTIP2, PSMD9, KIF5C, HSP90B1, HADHA,
KLHL21, EPS8L1, SYNGR3, CCR9, GTF2E2, COQ8A, BSPRY, CGGBP1, AKAP9, BBS4, CACFD1, CD44, GPC1, BBX, ZNHIT1, CAPZA2, PTK2B, HEMK1, EDEM3, ZNF839

Down-regulated or lower (84):
- ABI2 (abl interactor 2)
- ACTB (actin beta)
- ADAM28 (ADAM metallopeptidase domain 28)
- ADAM5 (ADAM metallopeptidase domain 5 (pseudogene))
- ADAMTS7 (ADAM metallopeptidase with thrombospondin type 1 motif 7)
- ADAMTS8 (ADAM metallopeptidase with thrombospondin type 1 motif 8)
- ADRB3 (adrenoceptor beta 3)
- AFF1 (ALF transcription elongation factor 1)
- AGPAT1 (1-acylglycerol-3-phosphate O-acyltransferase 1)
- AHCYL2 (adenosylhomocysteinase like 2)
- APMAP (adipocyte plasma membrane associated protein)
- APOOL (apolipoprotein O like)
- ARHGEF18 (Rho/Rac guanine nucleotide exchange factor 18)
- ARL6IP4 (ARF like GTPase 6 interacting protein 4)
- ATF4 (activating transcription factor 4)
- ATP2A3 (ATPase sarcoplasmic/endoplasmic reticulum Ca2+ transporting 3)
- BBS10 (Bardet-Biedl syndrome 10)
- BCL6 (BCL6 transcription repressor)
- BEND5 (BEN domain containing 5)
- BMAL1 (basic helix-loop-helix ARNT like 1)
- CALU (calumenin)
- CCDC33 (coiled-coil domain containing 33)
- CDC14A (cell division cycle 14A)
- CEP85 (centrosomal protein 85)
- CFLAR (CASP8 and FADD like apoptosis regulator)
- CHRNG (cholinergic receptor nicotinic gamma subunit)
- COL4A3 (collagen type IV alpha 3 chain)
- COPS7B (COP9 signalosome subunit 7B)
- COPS8 (COP9 signalosome subunit 8)
- COPZ1 (coat protein complex I subunit zeta 1)
- CREBZF (CREB/ATF bZIP transcription factor)
- DCAF8 (DDB1 and CUL4 associated factor 8)
- DLEC1 (DLEC1 cilia and flagella associated protein)
- DNAH6 (dynein axonemal heavy chain 6)
- DNAJC6 (DnaJ heat shock protein family (Hsp40) member C6)
- DPF2 (double PHD fingers 2)
- DPYSL4 (dihydropyrimidinase like 4)
- EHD2 (EH domain containing 2)
- ETF1 (eukaryotic translation termination factor 1)
- FAM162A (family with sequence similarity 162 member A)
- FAM53B (family with sequence similarity 53 member B)
- FPGS (folylpolyglutamate synthase)
- GAPDH (glyceraldehyde-3-phosphate dehydrogenase)
- GCLC (glutamate-cysteine ligase catalytic subunit)
- GNPAT (glyceronephosphate O-acyltransferase)
- GPR137 (G protein-coupled receptor 137)
- HBS1L (HBS1 like translational GTPase)
- HESX1 (HESX homeobox 1)
- HFE (homeostatic iron regulator)
- HK1 (hexokinase 1)
- HLA-DRA (major histocompatibility complex, class II, DR alpha)
- ICAM3 (intercellular adhesion molecule 3)
- IDH3A (isocitrate dehydrogenase (NAD(+)) 3 catalytic subunit alpha)
- IFFO1 (intermediate filament family orphan 1)
- IGFALS (insulin like growth factor binding protein acid labile subunit)
- IRF5 (interferon regulatory factor 5)
- ITCH (itchy E3 ubiquitin protein ligase)
- KIAA0509
- KIF22 (kinesin family member 22)
- KIR3DX1 (killer cell immunoglobulin like receptor, three Ig domains X1 (pseudogene))
- KRT16 (keratin 16)
- L1CAM (L1 cell adhesion molecule)
- LPGAT1 (lysophosphatidylglycerol acyltransferase 1)
- LSR (lipolysis stimulated lipoprotein receptor)
- MFSD1 (major facilitator superfamily domain containing 1)
- NRSN2 (neurensin 2)
- NRTN (neurturin)
- OXA1L (OXA1L mitochondrial inner membrane insertase)
- P2RY14 (purinergic receptor P2Y14)
- P2RY2 (purinergic receptor P2Y2)
- PPFIBP2 (PPFIB scaffold protein 2)
- PPIA (peptidylprolyl isomerase A)
- PPP1CA (protein phosphatase 1 catalytic subunit alpha)
- PTGDR (prostaglandin D2 receptor)
- RBCK1 (RANBP2-type and C3HC4-type zinc finger containing 1)
- SATB1 (SATB homeobox 1)
- SEC63 (SEC63 protein translocation regulator)
- SHTN1 (shootin 1)
- SKIC2 (SKI2 subunit of superkiller complex)
- SPAG7 (sperm associated antigen 7)
- STK10 (serine/threonine kinase 10)
- SYTL2 (synaptotagmin like 2)
- TAT (tyrosine aminotransferase)
- TMCO1 (transmembrane and coiled-coil domains 1)
